# CRCGN017_MCF10A.WT.HP_24H:E19

Organism: Homo sapiens
Source: Harmonizome dataset Carcinogenome Chemical Perturbation Carcinogenicity Signatures
Set type: small molecule perturbation
Association: gene-small molecule perturbation associations by differential expression of gene following small molecule perturbation
Measurement: gene expression by L1000 assay

triphenylphosphine oxide 96.68 um perturbation at 24 h in MCF10A.WT.HP (Carcinogenome)

Increased expression (8):
- C2CD2 (C2 calcium dependent domain containing 2)
- CNPY3 (canopy FGF signaling regulator 3)
- TIMM22 (translocase of inner mitochondrial membrane 22)
- PRKCH (protein kinase C eta)
- ACAA1 (acetyl-CoA acyltransferase 1)
- CCL2 (C-C motif chemokine ligand 2)
- PYCR1 (pyrroline-5-carboxylate reductase 1)
- DIRAS3 (DIRAS family GTPase 3)

Decreased expression (13):
- DNM1L (dynamin 1L)
- TES (testin LIM domain protein)
- RPIA (ribose 5-phosphate isomerase A)
- COPS7A (COP9 signalosome subunit 7A)
- DNAJA3 (DnaJ heat shock protein family (Hsp40) member A3)
- YARS2 (tyrosyl-tRNA synthetase 2)
- RGS2 (regulator of G protein signaling 2)
- MED21 (mediator complex subunit 21)
- IPO8 (importin 8)
- ZNF322 (zinc finger protein 322)
- RESF1 (retroelement silencing factor 1)
- BPHL (biphenyl hydrolase like)
- ADRB2 (adrenoceptor beta 2)
